Gefitinib_SW 900
Homo sapiens, Harmonizome dataset Tahoe Therapeutics Tahoe 100M Perturbation Atlas

Gefitinib perturbation in SW 900 cell line (Tahoe Therapeutics)

Set type: drug perturbation
Association: gene-drug perturbation associations by differential expression of gene following drug perturbation
Measurement: gene expression by RNA-seq

Increased expression (100):
GAPDH, EXT1, PTGS2, HIF1A, TBC1D8, ITGA2, ATP2B1, PRRC2C, TMEM156, VCL, FNDC3B, NR3C1, CYP1B1, TFPI, MT2A, PELO, OSMR, MYH9, ITGB1, ABCA1, NTN4, KSR1, AKAP12, ANKRD28, TOP1,
SMAD3, SEC31A, NRP1, UBC, IL6ST, VMP1, YWHAZ, CENPF, ZC3H11A, ARHGAP5, ARIH1, HSP90AB1, RBM39, VIM, CD44, ACBD3, HS2ST1, PITPNC1, WWTR1, MAP3K9, HUWE1, MAP4K4, RAB31, SMURF2, CAB39,
CTNND1, MAP1B, MCTP2, NPC1, UBR5, ELL2, B4GALT5, SEPTIN9, NRIP1, MYO10, FNDC3A, SPRED2, SPRED1, RBMS1, PDLIM5, LTBP1, ATP2B4, EREG, MKI67, NCOA7, SVIL, APLP2, NHS, BRD2, ANLN,
CLTC, PTPN12, PSME4, CALM2, AFDN, NAMPT, MAPKAPK2, CDCP1, SIPA1L1, GOLGA4, B2M, PABPC1, RAD21, HIPK2, BASP1, STAT3, PTPN14, CDH11, PPFIBP1, TGM2, SHB, CD55, SNX9, SH3GLB1, CLIP2

Decreased expression (100):
- NRG1 (neuregulin 1)
- HSP90B1 (heat shock protein 90 beta family member 1)
- SLC5A3 (solute carrier family 5 member 3)
- GBE1 (1,4-alpha-glucan branching enzyme 1)
- MRPS6 (mitochondrial ribosomal protein S6)
- KCNMA1 (potassium calcium-activated channel subfamily M alpha 1)
- EFNA5 (ephrin A5)
- PTMA (prothymosin alpha)
- TMSB10 (thymosin beta 10)
- LIMCH1 (LIM and calponin homology domains 1)
- TRIO (trio Rho guanine nucleotide exchange factor)
- NDRG1 (N-myc downstream regulated 1)
- STC2 (stanniocalcin 2)
- GRB10 (growth factor receptor bound protein 10)
- ZFP36L1 (ZFP36 like 1 zinc finger CCCH-type)
- P4HB (prolyl 4-hydroxylase subunit beta)
- ATP1B1 (ATPase Na+/K+ transporting subunit beta 1)
- FAM13A (family with sequence similarity 13 member A)
- GLIS3 (GLIS family zinc finger 3)
- INTS6 (integrator complex subunit 6)
- CADM1 (cell adhesion molecule 1)
- SQSTM1 (sequestosome 1)
- APBB2 (amyloid beta precursor protein binding family B member 2)
- CAPZA2 (capping actin protein of muscle Z-line subunit alpha 2)
- S100A6 (S100 calcium binding protein A6)
- DENND5B (DENN domain containing 5B)
- ASPH (aspartate beta-hydroxylase)
- SCD (stearoyl-CoA desaturase)
- SHC3 (SHC adaptor protein 3)
- AEBP2 (AE binding protein 2)
- SERPINE2 (serpin family E member 2)
- SOX5 (SRY-box transcription factor 5)
- IFI27 (interferon alpha inducible protein 27)
- SLC2A3 (solute carrier family 2 member 3)
- FBN1 (fibrillin 1)
- TAS2R14 (taste 2 receptor member 14)
- MARCKS (myristoylated alanine rich protein kinase C substrate)
- DENND1A (DENN domain containing 1A)
- DNAH5 (dynein axonemal heavy chain 5)
- RPLP1 (ribosomal protein lateral stalk subunit P1)
- NUCKS1 (nuclear casein kinase and cyclin dependent kinase substrate 1)
- PLCB1 (phospholipase C beta 1)
- CTBP2 (C-terminal binding protein 2)
- ANKIB1 (ankyrin repeat and IBR domain containing 1)
- ERRFI1 (ERBB receptor feedback inhibitor 1)
- SLC35F3 (solute carrier family 35 member F3)
- HILPDA (hypoxia inducible lipid droplet associated)
- LRRC23 (leucine rich repeat containing 23)
- SLC25A37 (solute carrier family 25 member 37)
- SLC20A1 (solute carrier family 20 member 1)
- MTDH (metadherin)
- GNAS (GNAS complex locus)
- RPS6 (ribosomal protein S6)
- HMGA1 (high mobility group AT-hook 1)
- EGFR (epidermal growth factor receptor)
- TENM4 (teneurin transmembrane protein 4)
- ZCCHC7 (zinc finger CCHC-type containing 7)
- RANBP17 (RAN binding protein 17)
- OSBPL8 (oxysterol binding protein like 8)
- RPS8 (ribosomal protein S8)
- KCNQ5 (potassium voltage-gated channel subfamily Q member 5)
- IGFBP3 (insulin like growth factor binding protein 3)
- PTPRG (protein tyrosine phosphatase receptor type G)
- KDM4C (lysine demethylase 4C)
- CRELD2 (CRELD disulfide isomerase 2)
- SPDYA (speedy/RINGO cell cycle regulator family member A)
- RAI14 (retinoic acid induced 14)
- TGFB1 (transforming growth factor beta 1)
- ASH1L (ASH1 like histone lysine methyltransferase)
- LY6E (lymphocyte antigen 6 family member E)
- BTAF1 (B-TFIID TATA-box binding protein associated factor 1)
- RASSF8 (Ras association domain family member 8)
- DIP2C (DIP2 acetate--CoA ligase C (putative))
- RSF1 (remodeling and spacing factor 1)
- TPCN1 (two pore segment channel 1)
- RACK1 (receptor for activated C kinase 1)
- SEPTIN7 (septin 7)
- RPL37A (ribosomal protein L37a)
- P4HA1 (prolyl 4-hydroxylase subunit alpha 1)
- OXR1 (oxidation resistance 1)
- PRKCA (protein kinase C alpha)
- DPYD (dihydropyrimidine dehydrogenase)
- CNIH3 (cornichon family AMPA receptor auxiliary protein 3)
- RPL36 (ribosomal protein L36)
- MBNL2 (muscleblind like splicing regulator 2)
- HYOU1 (hypoxia up-regulated 1)
- ARHGEF12 (Rho guanine nucleotide exchange factor 12)
- VAC14 (VAC14 component of PIKFYVE complex)
- RPL35A (ribosomal protein L35a)
- REV3L (REV3 like, DNA directed polymerase zeta catalytic subunit)
- LRMDA (leucine rich melanocyte differentiation associated)
- ACTG1 (actin gamma 1)
- GNPDA1 (glucosamine-6-phosphate deaminase 1)
- RPTOR (regulatory associated protein of MTOR complex 1)
- ZHX2 (zinc fingers and homeoboxes 2)
- S100A10 (S100 calcium binding protein A10)
- PAG1 (phosphoprotein membrane anchor with glycosphingolipid microdomains 1)
- LMNA (lamin A/C)
- PTK2 (protein tyrosine kinase 2)
- BIRC3 (baculoviral IAP repeat containing 3)
